BRD-K20023110
Homo sapiens, Harmonizome dataset LINCS L1000 CMAP Chemical Perturbation Consensus Signatures

Set type: small molecule perturbation
Association: gene-small molecule associations by differential expression of gene following small molecule perturbation
Measurement: gene expression by L1000 assay

Increased expression (57):
SLC7A10, STAT5B, AK5, AKR1B10, FOXF2, RNF186, CEACAM7, CSF3R, PRKACG, IGF2BP1, KRT20, DENND3, ZNF646, CEBPE, TBP, SRGN, SLC26A3, CDH18, CLSTN3, NAT2, HERC3, NPPA, NYX, ADH1C, TSPAN15,
ANO3, HABP4, EDN1, TMEM47, NR1H4, IGFALS, GBA3, CACNA1B, ADAM23, RCN2, LTB, CDX2, EXOC6B, GVINP1, POU4F1, FGL2, IFNW1, DKK3, GNAT1, ADAMTS7, LIMD2, BCL2L14, RYR1, SLC9A5, SV2A,
CYP2C18, SPANXD, GREM2, MYT1L, MYOT, ATP5PF, SLC1A6

Decreased expression (51):
HS2ST1, CLTC, MT1X, MECP2, LZTS1, RHEBP1, AHI1, LPP, EDNRA, EPN2, MT1E, IRS1, MYO5A, CHM, ANOS1, SLC43A3, TGFB3, SMS, PBX3, ROR1, MLANA, APLP2, MT2A, PAICS, PKNOX2,
PRAMEF12, PLA2G6, PAEP, ZNF185, FABP4, CLOCK, TYR, TPCN1, TRPS1, KLK11, MBTPS2, IQSEC1, ZBED2, TRIB2, MT1F, TCHH, MCC, ITPKB, SRPX, MGP, SLC26A4, MT1HL1, GGA1, BMP8A, SNCAIP,
XPO7
